# Comprehensive Library Fate Engineering GSE159778 2

Organism: Homo sapiens
Source: Enrichr library RNAseq Automatic GEO Signatures Human
Set type: genes differentially expressed between conditions of a GEO RNA-seq study

Up-regulated or higher (250):
ZBTB7C, PITX2, APOL1, S100A14, NR2F1, CEP41, GREM2, PARP14, SECTM1, FAM167A, PRPH, EPSTI1, PLCH2, VCAM1, FOXP2, DUSP4, PYGO1, TGFBR3, DCC, NKD1, PCDH19, TCIM, NRIP1, DPP10, ZFPM2,
KLHDC10, ADGRL3, CD37, GLIPR2, SP100, NWD2, TLE2, ELOVL2, TNNT3, DOK7, IGDCC4, TXLNB, SVIP, ADAMTS12, IFI44L, CCND1, RFX4, EN2, CD8B2, CCDC88C, NDST4, EFNB1, NME5, MN1, MEIS1,
LRFN5, C15orf62, TMC3, CEBPA, NKX6-2, MBNL3, KLHL8, NPR3, B3GNT5, FAT4, DIO3, LRRIQ1, HGFAC, DCDC2, PTGDS, ZNF664, DCN, COLEC12, GJC2, ARPP21, RSAD2, PTX3, VEGFC, PGF, PCDH9,
SLC29A4, SESN3, ZBTB10, TTC29, LCNL1, GBX2, IRX1, TMEM119, PDCD4, BCL7A, PLCL1, SH3TC1, OLIG3, CAVIN2, CFL2, SCN7A, MXRA8, ABCA1, HES1, IFNB1, EFCC1, LMX1B, AMHR2, CPE, EPHA4,
NEU4, NCALD, MEOX2, UGT2B4, STAT1, EPHA7, CRISP3, FZD3, EPHA5, RASSF2, FAM110D, ATOH8, CXCL10, PRDM16, EBF3, NR2F2, SLITRK5, PIK3R3, DDX60L, LRP1B, KLHL41, LRRN3, DMXL2, FOLR1, PROS1,
SLC25A24, SSBP2, PLA2G4F, NKX3-1, FST, AGR3, ADGRL2, EPHA3, TNFRSF14, SOX1, POSTN, HPGD, PCDH17, KDM1B, SLC43A2, VTN, PCDH10, ADGRE5, IFIT5, RHOBTB1, MECOM, KY, ASXL3, PITX1, MISP,
POU3F2, ADAMTS17, IKZF1, LHX2, CDKN1C, MIXL1, GATA2, FAM181A, RB1, CAMK2N1, MLC1, ZNF750, MYO7A, SOX18, ZNF704, PAX8, SAMD9L, CNTFR, ESRRG, MRTFB, ARL9, ZNF804A, GDF10, SLC45A2, KLHL30,
KCNH3, KCNJ3, SCEL, PIERCE2, CNTN5, TMEM169, PAX5, HES2, PRTG, FGF12, GREB1, IFI6, SLC17A8, TRIM67, KLHL1, PSD3, DUSP26, CSMD3, NLRP1, POU3F3, TGFBR1, TCEA3, DACH1, PDCD1, C20orf204,
ZBTB18, GPR85, CDK5R2, ERV3-1, TPPP3, ARHGAP28, THPO, FEV, C6orf118, EEF1AKMT1, FUT3, IFI27, CDC42EP4, RGS12, MMP11, PALMD, TMEM105, GUCY1A1, USP47, STMN2, MACROH2A2, HBD, SPRY1, USP3, SAMD11,
APPBP2, RAET1L, GREB1L, ANGPT2, TNNI1, FXYD3, MSLN, LRP12, SLIT2, ATP2B3, MAN1A1, DCAF12, NKAIN2, SANBR, SLC9A2, CCDC85A, SYBU, STOML3, RASSF6, KCNJ13, RHOBTB3, RNF223, SPOCK3, EFNB2, TWSG1

Down-regulated or lower (250):
ADAMTSL1, ADCY2, ADCY8, ADGRV1, ADM2, AEN, AFF1, ALDH4A1, ALDOA, ALG3, APEH, AR, ARHGEF5, ARID3B, ARSJ, ASTN1, B4GALT4, BAIAP2L1, BCL2L12, BDNF, BMP4, BSPRY, BTD, C14orf119, C1orf226,
CAPZB, CARMIL1, CARMIL2, CD9, CDH1, CFAP95, CHST7, CHST8, CLDN1, CLDN12, CLDN6, CLDN7, CLN8, CLTCL1, CNN2, CNTN1, COBL, COMMD7, COX5B, CRB3, CRTAP, CSMD2, CST6, CTDSP2, CTSC,
CTSV, CYB5R2, DBNDD2, DCAF11, DELE1, DENND4B, DLGAP1, DMKN, DOCK2, DUSP16, EARS2, EBP, EGF, EIF2AK4, ENPP1, ENTREP1, ERG28, ERRFI1, ESRP2, EZR, F11R, F2RL1, FAM157A, FHIP1A, FHL2,
FOXA3, FOXB1, FOXL2, FRAS1, FZD2, GADD45GIP1, GALNT14, GALNT3, GAPDH, GFPT2, GJA1, GLT8D2, GPC4, GPT2, GSTP1, HAPLN3, HK1, HLA-DPB1, HS3ST1, HS3ST4, HS6ST2, HTRA1, IGFBP4, IGSF8, ILRUN,
INKA2, ITGA6, ITGB5, KCNG1, KCNJ11, KCNK1, KCNK6, KDR, KIF5C, KRT18, LARGE1, LEMD1, LGR4, LOC102724594, LRATD2, LRRC47, LY75-CD302, MARS1, MAT1A, MATN4, MBOAT1, MDH1, MEGF10, MERTK, METTL26,
MFGE8, MTARC2, MYO19, MYO1E, NACC1, NCKIPSD, NEK8, NFE2L3, NMB, NMRK2, NPAS1, NRBF2, NREP, NRG3, NTM, OCLN, OLFML3, OSBPL10, PAK1, PAPSS2, PARD6A, PCK2, PDIA3, PEBP1, PFDN6,
PFKFB2, PGAM1, PHB1, PIEZO2, PIGU, PIP5K1B, PLAAT3, PLAU, PLEKHF1, PLP1, PLPP1, PLTP, PMF1, PMM2, PPP2R2C, PRELID1, PRMT2IP, PTPRZ1, PYCR2, RAB34, RAB38, RAB3B, RAP1GAP2, RASGEF1A, RASL11B,
RBP7, RBPMS, RELL2, RFLNB, RMND5B, RNF167, RP11-34P13.15, RP11-520B13.8, RP11-544M22.13, RP11-651P23.4, RP13-726E6.2, RP5-1187M17.10, RPLP1, RPP25, RPS26, RPS29, SCAMP5, SCG5, SEC14L5, SEC24D, SEL1L3, SEPHS2, SFRP1, SH2B3, SHC1,
SLC15A3, SLC17A9, SLC19A3, SLC1A1, SLC22A23, SLC27A3, SLC2A1, SLC35F3, SLC39A1, SLC39A14, SLC43A1, SLC4A11, SLC9A7, SLIRP, SMAD7, SMAGP, SNTG2, SORCS3, SPATS2L, SPRY4, SYN2, SYN3, SYNGR3, TALDO1, TBC1D22B,
TCF7L1, TEAD4, TFE3, TGIF1, TLCD1, TMEM147, TMEM38A, TMEM63A, TNIK, TOMM7, TPI1, TPST2, TRAF3IP2, TRIML2, TRMT1, TUBA1C, UGT3A2, UGT8, VCL, VSIG10, WIPF3, ZDHHC22, ZFP36L1, ZNF488, ZNF496

Study: GSE159778
